# CPC013 HEPG2 6H-BRD-K45044657-10.0

Organism: Homo sapiens
Source: Enrichr library LINCS L1000 Chem Pert
Set type: genes differentially expressed after treatment with a drug or compound
Resource: https://clue.io/

Up-regulated or higher (132):
ASB4, GABRP, IDH2, THRA, FKBP1A, DDX27, CARMIL1, ABI2, ABCA5, BLNK, TRPM3, ATP6V0C, SLC25A4, TGFB2, ESR1, COCH, ALG12, HNRNPH2, CLN5, FGF14, AKT3, HIC2, PAX8, EN1, CHRNA2,
PRR14, HSPG2, DKFZP434A062, ITGA2B, DEFB1, GJB3, HLTF, PPP2R5B, ABHD6, ABR, OR1D2, TGM3, ZXDC, CLEC16A, INF2, IL17RC, PSG3, IDS, EHD3, SLC14A2, PDE6G, RNF34, AFF1, CD8B, ENPP1,
DTX2, CDC14B, NR0B1, INO80B, NPAS2, HMBS, CREM, IL27RA, RECK, ACSBG1, MARS1, HESX1, CYLD, MAPKAPK2, ZNF512B, TADA3, ARIH1, ASCL1, CCKAR, CPNE3, INVS, ARPC2, ERBB2, XPNPEP2, GULP1,
ADAMTS7, NR0B2, ABCB9, CHCHD7, ABCA6, BCL6, ART3, FRMPD1, DMWD, ACTL7A, APAF1, C5, APBA1, CASKIN2, PRL, PRPH, FBLN2, IPO7, IGHM, BABAM2, BMP10, CMPK1, SMAD3, BNC2, CALU,
CD47, IDH1, CYP51A1, ARHGAP35, LDLRAP1, ACAA2, JMJD7, ZSWIM1, IDUA, LIMCH1, ALDH6A1, DCLK1, GZMK, FASTKD1, BLOC1S1, ORC1, TMED10, ALPG, EPOR, CD40, IFNW1, ARID4B, EID1, HLF, TBC1D1,
ADH5, DHX9, KHDRBS1, BRD3OS, ATP6V0E1, MSX1, ZWILCH

Down-regulated or lower (16):
AP3D1, ARHGAP33, BMP15, CALU, CD3G, CD4, CLEC7A, CNTLN, CSGALNACT2, DR1, EED, EIF5A, HBB, RFX5, SH3BP5, TLE1
